Organism: Homo sapiens
Source: Enrichr library LINCS L1000 Chem Pert Consensus Sigs
Set type: genes differentially expressed after treatment with a drug or compound
Resource: https://maayanlab.cloud/sigcom-lincs/#/Download

Up-regulated or higher (247):
PUDP ABCC4 AP1S1 CCNF TNFAIP6 HMGN4 IARS2 IPO5 TGFBR2 TOB2 CXCL14 CORO1A SNRPD2 ANXA6 YTHDF1 CDC25A GMNN ATP8A1 UXT MS4A3 MYLIP ADD3 RBP1 SST TEX30
SNRPG CYBA RIDA SCGB2A1 SLC3A1 LRRC17 KLHL23 MYH11 HNRNPA0 COPS5 B4GALT5 CCL2 PTPN22 C2CD5 IL1B GATAD2A STUB1 WT1 NPM3 CHL1 UQCRQ GEM EBAG9 SAMSN1 EXOC2
MRPL12 SFRP4 ARHGEF3 DPY19L1 POLR2I NFU1 HAL RBM34 IGFBP4 ERG NUP153 TSEN2 GRWD1 SOX17 DCX FAR2 MRPS33 PRRX1 PNMA1 PRG2 PLAT PDGFD VPS28 TRAPPC12 MRPL24
HTR2B NLGN4X CST7 RPL26L1 PRPF4 TMOD1 BCL2A1 TPRKB ATP2B4 AEBP1 PITPNC1 SRSF7 RPIA OLFM1 DSG2 TOX LUM GGH SNRPE COX17 MAP7 NNMT HGF CLDN10 CXCL12
DAXX ARHGAP15 CFI HLTF MRPL22 ZNF302 CKS2 NXT1 MUC16 CDK4 CPB1 IL13RA2 PAEP LSM6 ITGAE MRPL15 GMFG CLEC11A CTBP2 KIAA0232 EEF1E1 ITM2A MED28 METTL18 ALG5
STX8 CD93 COG2 ARG1 LSM2 PFDN4 CSE1L RANBP9 FNBP1 PGBD5 GYPC FAM8A1 UGCG GAS1 TMEM126B PRKD3 RETN TM6SF1 UBA2 MAP2K6 BMP6 KCTD12 CHEK2 COMMD10 RBX1
EGR3 ASRGL1 ADAM28 PPP1R14B CREM ZBTB18 VCAM1 DUSP22 GMPR PROM1 TBC1D16 PSRC1 CCNE2 LAPTM4B TRMT112 CNIH4 OTULINL CCNG1 RBBP8 ZFPM2 JAM3 ELOB GPM6B NDUFB1 EDF1
MXRA5 SLC5A6 NRCAM RESF1 LYRM4 EMX2 NRN1 GGCT ESR1 DUSP2 RAB33A COX6B1 CA8 E2F5 PRKX ALOX5AP SLC24A3 SRPX IFIT1 DPM3 PCNA ARL6IP5 ATP5ME PAK1IP1 TAF5L
TSPAN12 PDZRN3 LAMC1 CXCL6 CDS2 ID1 HPGDS MGP ATP1A1 CLU GRB14 RGS10 PTGDS TTC28 SERPING1 HOXD3 TAL1 FXYD5 SPON1 RAI2 RASSF2 PXMP2 ELP5 DNALI1 GINS1
GALC QPCT MSLN MMRN1 MYCN MFAP2 TMEM97 TMX4 ADAMTS1 JAM2 NUDT11 RRS1 SELE C1S SNRPD1 IFITM1 AOC1 MED13L TENT5C TFPI2 RGS1 RFTN1

Down-regulated or lower (245):
ACAA1, ACADVL, ACAT2, ACOT9, ACSL1, ADM, AFF1, AFP, AGRN, AKR1B1, AKR1B10, ALCAM, ALDH2, ALOX5, ANPEP, AP1G2, APOA2, APOB, AQP3, AQP9, ARHGAP32, ASNS, ATF3, ATP2A3, ATP6V0D1,
ATP6V0E2, BBX, BCL2L2, BCL7A, BLNK, BLVRB, BTG1, CA2, CASP2, CAST, CCN2, CD55, CD82, CD9, CDKN1A, CEPT1, CHI3L1, CHMP4A, CHST2, CLCA2, COL2A1, COL4A5, COL4A6, COL5A2, COL9A2,
COL9A3, COPG1, COXFA4L2, CPS1, CRYAB, CRYBG1, CSRP2, CSTA, CXADR, CYB5A, DAP, DDIT4, DDX3Y, DHDDS, DHRS2, DKK3, DNAJA3, DNAJC6, DOCK4, DSP, DUOX2, DUSP3, ECM1, EIF1AY, EIF2AK3,
EIF2S3, EIF5A, EPN2, EPS8L2, ERBB2, EXPH5, FABP7, FADS1, FADS2, FADS3, FBXW7, FGF1, FGG, FGR, FN1, FZD2, G6PD, GADD45B, GJA1, GMPR2, GNE, GPC3, GPRC5A, GPX1, GPX2,
GRN, GSDMB, GSDME, GSTP1, GSTT1, HAPLN1, HBB, HK2, HLA-DQA1, HMOX1, HNRNPL, HSPA8, HYAL1, IFI6, IGSF1, IL1R2, IL1RN, IL7R, INHBA, INPP5A, KDM5D, KLF13, KLF5, KRT14, KRT15,
KRT17, KRT5, KRT7, LDOC1, LEF1, LIMCH1, LITAF, LMNA, LOXL2, LYPD3, LYZ, MAN2B1, MAOA, MB, MBOAT7, MICALL1, MLXIP, MME, MT1E, MT1F, MT1G, MT1H, MT1HL1, MT1X, MT2A,
MTUS1, MYBPC1, NAT1, NCF2, NDRG1, NETO2, NPEPL1, NQO1, NR1H2, NT5DC2, ORM1, P3H2, PAX5, PBX3, PBXIP1, PCDH9, PEG10, PERP, PFKL, PHKA1, PHLDA1, PI4KA, PIEZO1, PIK3C2A, PILRB,
PIM1, PLA2G2A, PLEKHB1, PLIN3, PLXNB2, PNPLA2, PPFIBP2, PPL, PPP1R13L, PPP1R3C, PRDX1, PSAP, RAB11FIP1, RBP4, RCBTB1, RNF167, RNPEP, RPS4Y1, RTN1, S100A14, S100A2, S100A8, S100A9, SDC2, SDF4,
SELENOP, SERHL2, SERPINA1, SERPINB5, SLC31A2, SLC38A1, SMCO4, SOWAHC, SPOCK1, SPR, SPRED2, SQSTM1, STARD3, STK39, SUPV3L1, SYNM, TACC1, TBX3, TCEAL9, TCL1A, TF, TGFBI, TKT, TMBIM1, TMED3,
TMEM45A, TMT1A, TNFRSF10B, TNFRSF21, TRIM29, TSC22D3, TSPAN1, TSPAN4, TUBB2A, TUFT1, TXNIP, UGDH, UGP2, UNC93B1, VAMP7, VIPR1, WBP2, YBX3, ZNF586, ZNF91

Gene set: Betaxolol
